Gene list: DPP9
Species: Homo sapiens
Database: Harmonizome dataset CM4AI KOLF21J CRISPRi Gene Perturbation Atlas
Description: dipeptidyl-peptidase 9. This gene encodes a protein that is a member of the S9B family in clan SC of the serine proteases. The protein has been shown to have post-proline dipeptidyl aminopeptidase activity, cleaving Xaa-Pro dipeptides from the N-termini of proteins. Although the activity of this protein is similar to that of dipeptidyl peptidase 4 (DPP4), it does not appear to be membrane bound. In general, dipeptidyl peptidases appear to be involved in the regulation of the activity of their substrates and have been linked to a variety of diseases including type 2 diabetes, obesity and cancer. Several transcript variants of this gene have been described but not fully characterized. [provided by RefSeq, Jul 2008] (NCBI Entrez Gene Database, 91039)
Set type: gene perturbation
Association: gene-gene perturbation associations by differential expression of gene A following perturbation of gene B
Measurement: gene expression by RNA-seq

Increased expression (254):
LIPH, SIGLEC1, SSTR4, GPR22, MYOM2, SERF1A, C11orf87, PTGFR, GCKR, ADAMTSL2, SFTPC, SFTPD, FAM90A1, SHC2, CCL5, SERPINA11, TXNDC8, FABP1, DCAF4L1, TM4SF1, SERPINE3, SLC4A9, RIMBP2, C8orf48, ADTRP,
DUSP10, MS4A15, MS4A18, GPAT2, UBASH3A, PNLDC1, KIAA1755, PRSS22, CYP17A1, NPR3, CD22, R3HDML, CD34, ASCL5, HIC1, CPLX4, ATOH1, LCN15, SPNS2, RGPD3, PARP10, SLC28A2, ACVRL1, COPZ2, HIPK4,
NPIPA8, MUC22, ATOH8, TMEM81, ROBO4, SPATA31G1, PLAAT2, GUCY1A1, DERPC, CCDC9B, PTH1R, GBP6, PDF, SMPX, OR52K2, DOK2, MAGIX, DIPK2B, ATP5MGL, CFAP206, CIMIP2B, CIMIP4, DPEP2NB, NOTCH2NLB, NHERF4,
C17orf113, LOC128125822, LOC124903233, LHFPL7, EZHIP, H1-8, LRRC70, SAMD11, IZUMO4, OR2A1, CATSPERT, ZNF99, TAS2R5, KLHL35, WEE2, TPBGL, SIX3, MYBPHL, LRRD1, ACTL8, CCDC17, CLDN2, TARM1, VCX3B, C9,
GLIPR1L2, MYOC, KLRF1, TLR6, TMEM236, FCGR2B, CLIP4, AGT, MAP3K7CL, TTC9B, CEL, NEUROG1, GLYATL3, TF, AMN, TRIM31, NACA2, APOD, SCNN1D, MORC1, TIGIT, MORN5, SMIM22, HSF4, LRRC3,
IGFBP1, ABCB1, HAMP, SPINK9, C22orf42, C2CD4B, TRADD, CALHM3, C2CD4A, PCDHGA7, TEKT1, PCP2, ZCCHC12, C11orf96, ASTL, SAMD9, SAMD5, CST7, PRSS51, GSTA1, LGALS14, LY6G6D, TMEM45B, LY6G5C, HLA-G,
ADRA1B, NPBWR1, SERPINB8, TTC36, PCDHAC2, PPP1R3A, ANXA6, OR52N4, CRTAM, SLC36A3, GCGR, PRSS55, FUT3, POTEJ, NR2E1, IGIP, NUTM2A, MAEL, FZD1, AGR3, DLX3, SLC38A3, LHX2, QRFP, WFDC10A,
RGS4, PATE2, TUBA8, ADAP2, AIFM3, SFRP5, ANKRD46, SYT11, ZMAT4, MANBAL, ZNF628, DENND1A, PCDHA5, TMEM64, RILPL1, ZNF407, TIGD1, PKHD1L1, PLCXD3, RASGRP3, MED13L, ZNF37A, FOXJ3, DEUP1, DENND10,
SPON2, YIPF2, SLC19A2, ZNF510, SNU13, EIF3CL, ELOVL6, REXO4, PPP1R12B, SLC39A7, SSH1, LRRC42, COPS5, RASA2, EFNA3, DCPS, TUBD1, C20orf96, WFIKKN1, IMP4, MT1H, MT1G, ZNF414, G3BP2, B3GAT1,
SLC35A3, LIMK2, ACSS1, CNGB3, CATSPERD, INSL6, BEST1, ACVR1C, IRGQ, MEST, SPMIP8, UBOX5, IFT80, GPATCH8, ARRB1, RPL18A, NIFK, IFT46, FBRSL1, VIL1, ATP5PB, TTC28, ARSL, UBL5, SACK1E,
MT2A, MPP3, AAMP, PNPLA8

Decreased expression (106):
- NRIP2 (nuclear receptor interacting protein 2)
- ZNF256 (zinc finger protein 256)
- FEM1B (fem-1 homolog B)
- FBXO43 (F-box protein 43)
- FSTL1 (follistatin like 1)
- MAPK15 (mitogen-activated protein kinase 15)
- PNMT (phenylethanolamine N-methyltransferase)
- CYP2J2 (cytochrome P450 family 2 subfamily J member 2)
- STUM (stum, mechanosensory transduction mediator homolog)
- SPRYD3 (SPRY domain containing 3)
- PXN (paxillin)
- GNG8 (G protein subunit gamma 8)
- LHX6 (LIM homeobox 6)
- SPAG6 (sperm associated antigen 6)
- PSORS1C1 (psoriasis susceptibility 1 candidate 1)
- HEATR9 (HEAT repeat containing 9)
- NLRP1 (NLR family pyrin domain containing 1)
- C1orf116 (chromosome 1 open reading frame 116)
- CXCL13 (C-X-C motif chemokine ligand 13)
- CD86 (CD86 molecule)
- TUBB8 (tubulin beta 8 class VIII)
- TMEM215 (transmembrane protein 215)
- MISP (mitotic spindle positioning)
- FNDC1 (fibronectin type III domain containing 1)
- GFI1B (growth factor independent 1B transcriptional repressor)
- NFIX (nuclear factor I X)
- INSM1 (INSM transcriptional repressor 1)
- BNC1 (basonuclin zinc finger protein 1)
- MPL (MPL proto-oncogene, thrombopoietin receptor)
- OR10AG1 (olfactory receptor family 10 subfamily AG member 1)
- SRP9 (signal recognition particle 9)
- SIAH3 (siah E3 ubiquitin protein ligase family member 3)
- DUSP8 (dual specificity phosphatase 8)
- C10orf67 (chromosome 10 open reading frame 67)
- NR1I3 (nuclear receptor subfamily 1 group I member 3)
- LTBP2 (latent transforming growth factor beta binding protein 2)
- SCRG1 (stimulator of chondrogenesis 1)
- ZNF556 (zinc finger protein 556)
- KCNK7 (potassium two pore domain channel subfamily K member 7)
- TMEM132D (transmembrane protein 132D)
- MYOCOS (myocilin opposite strand)
- SLC2A14 (solute carrier family 2 member 14)
- ZSCAN9 (zinc finger and SCAN domain containing 9)
- ZNF660 (zinc finger protein 660)
- ATAD2B (ATPase family AAA domain containing 2B)
- MRPL42 (mitochondrial ribosomal protein L42)
- ERP29 (endoplasmic reticulum protein 29)
- ATP6V1A (ATPase H+ transporting V1 subunit A)
- CACNA1C (calcium voltage-gated channel subunit alpha1 C)
- ZMYM4 (zinc finger MYM-type containing 4)
- EFNA1 (ephrin A1)
- ANGPTL4 (angiopoietin like 4)
- NBPF26 (NBPF member 26)
- NXPE3 (neurexophilin and PC-esterase domain family member 3)
- CREB3 (cAMP responsive element binding protein 3)
- FLT4 (fms related receptor tyrosine kinase 4)
- NPIPB2 (nuclear pore complex interacting protein family member B2)
- VPS37D (VPS37D subunit of ESCRT-I)
- CPNE5 (copine 5)
- CARD19 (caspase recruitment domain family member 19)
- RNPEP (arginyl aminopeptidase)
- TMEM183A (transmembrane protein 183A)
- ADCY1 (adenylate cyclase 1)
- MON1B (MON1 vesicular trafficking associated B)
- TBC1D5 (TBC1 domain family member 5)
- TMBIM4 (transmembrane BAX inhibitor motif containing 4)
- OSGEPL1 (O-sialoglycoprotein endopeptidase like 1)
- TIGD4 (tigger transposable element derived 4)
- MCU (mitochondrial calcium uniporter)
- ZNF816 (zinc finger protein 816)
- FAM133B (family with sequence similarity 133 member B)
- SCGB2B2 (secretoglobin family 2B member 2)
- TOR4A (torsin family 4 member A)
- MAT1A (methionine adenosyltransferase 1A)
- ATPAF1 (ATP synthase mitochondrial F1 complex assembly factor 1)
- PLCL1 (phospholipase C like 1 (inactive))
- OTUD3 (OTU deubiquitinase 3)
- CYP2R1 (cytochrome P450 family 2 subfamily R member 1)
- PWP2 (PWP2 small subunit processome component)
- B3GNT7 (UDP-GlcNAc:betaGal beta-1,3-N-acetylglucosaminyltransferase 7)
- ANKDD1B (ankyrin repeat and death domain containing 1B)
- GALNT11 (polypeptide N-acetylgalactosaminyltransferase 11)
- KLHL4 (kelch like family member 4)
- IL11 (interleukin 11)
- GLB1L2 (galactosidase beta 1 like 2)
- ERFE (erythroferrone)
- SMS (spermine synthase)
- MGME1 (mitochondrial genome maintenance exonuclease 1)
- MED26 (mediator complex subunit 26)
- ODAD2 (outer dynein arm docking complex subunit 2)
- CAPN2 (calpain 2)
- H2BC17 (H2B clustered histone 17)
- ZNF253 (zinc finger protein 253)
- THUMPD3 (THUMP domain 3 tRNA guanosine methyltransferase)
- H2AZ2 (H2A.Z variant histone 2)
- BTD (biotinidase)
- NAP1L1 (nucleosome assembly protein 1 like 1)
- ZNF532 (zinc finger protein 532)
- RGS9 (regulator of G protein signaling 9)
- NHERF2 (NHERF family PDZ scaffold protein 2)
- BCS1L (BCS1 ubiquinol-cytochrome c reductase complex chaperone)
- CSNK2A1 (casein kinase 2 alpha 1)
- FBXO22 (F-box protein 22)
- CACNA1I (calcium voltage-gated channel subunit alpha1 I)
- CYP2U1 (cytochrome P450 family 2 subfamily U member 1)
- HNRNPUL2 (heterogeneous nuclear ribonucleoprotein U like 2)
